Organism: Mus musculus
Source: Enrichr library RNAseq Automatic GEO Signatures Mouse
Set type: genes differentially expressed between conditions of a GEO RNA-seq study

Up-regulated or higher (250):
Pcolce2, Apoc2, Gjb4, BC080695, Krt42, Klk1, Hck, Mmrn2, Tcstv1b, Mapt, Gm12222, Tktl2, Tcstv1a, Tcl1, Duxf3, Krt16, Xlr5a, Mt4, Thap1, Ctag2l1, Krt17, Alyreffm17, Nell2, Rhox7b, Alyreffm4,
Xlr3b, Ngfr, Aqp9, Ncoa4-ps, Mid1-ps1, Atp6v0a4, Hdgfl1, Inhbb, Xlr4b, Wdr20rt, Laptm5, Pnma6e, Arl14epl, Xlr3c, Cysltr2, Usp17le, Fam25a, Fthl17b, Arhgap30, Kiss1, Gm5828, Dux, Gm9, Oas1a, Chst3,
Lrrn2, Tmem217b, Pnma3, Obox4-ps28, D630039A03Rik, Abo, Aurkc, Cpn1, Hus1b, Ccnb1ip1, Zscan5b, Xaf1, Zbtb7c, Hap1, Accsl, Cfp, Zfp352, Alyreffm13, Usp17lc, Tcstv3, Pramel40, Rpl39l, Cdhr1, Kbtbd11, Gm27021,
Pwwp4b, Syce1, Gm13043, Myh13, Rhox4g, Tdpoz8, Slc4a5, Xlr3a, Xlr5b, Tktl1, Nos1, Slc16a5, Tnfrsf8, Zscan4b, Notum, S100a14, Rhox2a, Adgrf5, Ctag2l2, Hormad2, Sohlh2, Tcstv6a, Oas1d, C8b, Lefty2,
Asgr2, Cphx1, Tmem92, Ak7, Alyreffm15, Fmr1nb, AC123873.1, Gm5134, Adap1, 8030474K03Rik, Gm7889, AU022751, Pnma5, Ly6k, Tifab, Kcnj12, Mageb4, Mras, Slc6a8, Gpat2, Gm4779, Gsta3, Rhox13, Slc38a5, Cd22,
Birc7, Hsf2bp, Peg12, Was, Mrgprd, Pramel43, Fat2, Inpp5d, GM11237, Alyreffm5, Usp17lb, Rcsd1, Alyreffm3, BC147527, Vwf, Il2rg, Il34, Pramel24, Ren1, Krt13, H2-M5, Sytl3, Notch4, Klk11, Defb42,
Zfp689, Gjb1, Cyb5d2, Rec114, Mlana, Khdc3, Serpinb6c, Spopfm3, Pfkp, Apod, Alyreffm14, Hmcn2, Xlr5c, Gm28438, Fkbp6, Aldh3a1, Ahsg, Alyreffm16, Rhox1, Krtdap, Slc51a, Plb1, Msantd5f10, Piwil1, Aard,
Psd4, 2300002M23Rik, Smyd1, Gm7224, Mybpc3, Gm5874, Pramel52-ps, 2410137M14Rik, Ct55, Hydin, Defb30, Fthl17d, Gm12663, Tm9sf5, Prdm14, Serpinb1a, Oas1g, Dmtn, Dock2, Tsx, Tcstv2b, Pzp2, Lyrm1, Zscan4c, Pwwp4a,
Slc13a5, Calcoco2, Itpka, Cmklr1, AC133095.2, Fetub, Crtac1, Obox6, Rhox7-ps2, Dmrtc1c1, Pkd1l2, Ushbp1, Rhox10, Gm13040, Gm3375, Cidec, Pramel56, Porcn, Xlr4c, Tns1, Tmprss5, Gjb3, Zfp42, Tuba3a, Cabp4,
Mslnl, Calhm5, Sh3tc2, Dmrtc1c2, Gm8334, Fbxo39, Zscan4e, GM43337, Rhox4a, Magea13, Ttll13, Fbxw10, Atp1a2, Ceacam20, Gm4782, GM21293, Myo1f, Dnajb13, Tuba3b, Rhox4e, B020017C02Rik, Mrgprf, Ubxn10, Zfp264, Robo4

Down-regulated or lower (250):
9130008F23Rik, AA986860, Aass, Ackr4, Aff3, AIM1, Ajm1, Alox15, Alox5, Amn, Anxa3, Apba2, Apela, Apobr, Aqp8, Arap3, Arl4c, Arsi, Artn, Baiap2l1, BC021891, BC052040, Bcl2, Bmper, Ca14,
Ca2, Ca3, Ca4, Cbln2, Ccdc194, Ccn1, Cd109, Cgn, Cgnl1, Chrna4, Chst1, Chst15, Cib2, Cldn7, Clic5, Clic6, Cln3, Cnr1, Cntfr, Col4a1, Col4a2, Col8a2, Coro2a, Cphx1, Cpne7,
Cracd, Cradd, Crb2, Crym, Csn3, Ctsh, Cubn, Cuedc2, Cyp26a1, Dab2, Dbn1, Dchs1, Dclk1, Dkk1, Dll4, Dok2, Dph6, Dram1, Dtx4, Dusp22, Dusp6, Ech1, Efnb2, Ehd3, Emx2,
Enpp2, Enpp3, Entpd2, Epha1, Epha8, Eps8l1, Fam163b, Fam229a, Fer1l4, Fgf5, Fgf8, Fgfbp1, Fndc5, Foxa2, Foxe1, Foxi3, Foxq1, Fras1, Frmd4b, Fut1, Fut2, Fzd2, Galnt14, Gata4, Gata6,
Gatm, Glyatl3, Gm266, Gm43587, Gm7694, Gpr4, Gpx8, Grb10, Grm6, Gusb, Habp2, Hnf1b, Hrh3, Hs3st1, Hsf4, Hspb2, Igf2, Igfbp3, Insl6, Insm1, Itpkb, Kcnh8, Kcnj11, Kif1a, Klb,
Krt18, Krt8, Lemd1, Letm2, Lmo4, Lrp2, Lrrc8c, Mapk11, Mapk12, Miga1, Mkx, Mlkl, Mlxipl, Mmp14, Mmp25, Mmp9, Moxd1, Ms4a4d, Mtmr11, Myo5b, Myzap, Ncan, Nedd9, Nefl, Nes,
Nherf4, Nipal4, Nnat, Nrep, Olfml2a, P3h2, Paqr6, Patj, Pcdh1, Pcdh18, Pcdhga7, Pcsk4, Pcsk9, Pde4b, Pdgfra, Pgap4, Pitx2, Pkdcc, Plaat1, Plaur, Plekhg2, Plekhh3, Pou3f1, Prepl, Prob1,
Prom1, Prph, Prtg, Psmb8, Ramp1, Ramp2, Rasd2, Rem2, Rgl3, Rnf122, Rsph6a, Sall2, Scg5, Sema6a, Serpine2, Sez6, Sfrp2, Sh2d3c, Sh3bgr, Shd, Shisa3, Shisa6, Shld1, Slc16a2, Slc26a10,
Slc30a3, Slc38a3, Slc40a1, Slc45a1, Slc49a3, Slitrk5, Sos2, Sox17, Sox4, Sp8, Spag4, Speg, Spon1, Sprr2a2, Sprr2a3, Srgn, St3gal6, St6gal1, St8sia2, St8sia3, Stap2, Stbd1, Stmn4, Stra6, Syp,
Syt13, Tap1, Tcf23, Tdrd5, Tead3, Tfap2e, Thbs4, Tmem145, Tmem59l, Tmprss2, Tpm1, Tpm4, Trim46, Ttbk1, Ubash3b, Unc45b, Vgf, Wipf3, Wnt8a, Wnt9a, Ybx2, Zfp608, Zfp629, Zfp747l1, Zfp764

Gene list: Thap1 C54Y Mutation Es GSE86947 1
Study: GSE86947
